Experiment: ZFX KO MOUSE GSE7069 CREEDSID GENE 178 UP
Species: Mus musculus (genes given as human orthologs)
Database: ChEA3 benchmark signatures
Content: genes that go up after a single transcription factor is knocked out, knocked down or overexpressed (GEO study)

Genes (206):
RETREG1, RFX7, RPL38, GMFG, RPS11, PPIA, LXN, PBK, TSPAN4, FLT3, RPL10A, MYLIP, CLK1, FOS, COX7A2L, BLOC1S2, RPL18A, LAMTOR3, HMGN3, HNRNPA0, RPS23, PTPRC, PIM1, CD53, IFITM1,
JARID2, PIK3CG, CAPZA2, LAPTM4B, RPL15, CMAS, FNBP1L, SLC22A3, RPL10, SELL, DAPP1, UQCC3, ITM2B, DOCK11, CALCRL, MPO, RBM39, CDC42EP3, RPL28, RPS27A, RPL34, B2M, CDK6, IGLC2, SPTAN1,
MACROH2A1, UBA52, RPL8, RNASE4, CPA3, RPL3, EMB, SKAP2, GIMAP8, RPL13, IKZF2, ABHD4, ARID1B, RPS14, PLAC8, LIMD2, TNFAIP8, CBFB, MARCKS, SH3BGRL3, CCNL1, CMTM7, ADGRG3, TMEM71, LST1,
GNB4, TES, SMAD1, JCHAIN, RPL21, FOXP1, HMGA2, MEF2C, RPL4, CD48, MEIS1, SELENOP, FFAR2, SIRT3, RPLP1, RPL35, CDCA7L, F2R, STMN1, RFX5, PAIP2, DNTT, TYROBP, ARHGDIB, NFKBIA,
PLCG2, TUBA1A, SMAD4, MYADM, NKG7, CD34, EIF3F, TSC22D1, GLIPR1, EEF1A1, SHISA5, RPL26, POLR1H, ZBTB18, RGS1, BASP1, ST8SIA4, CTSG, GPR171, GAS2L3, MCL1, KCTD12, ALOX5AP, ITIH5, FAU,
LMO2, SUN2, DNMT3B, RPS2, TUBA1B, ARPC2, ZFAND6, HLF, RUNX2, TMEM50A, GRN, CCNG2, GLTP, VEZF1, HHEX, HP1BP3, CEP19, RPL14, RPS17, PTPRE, CYTIP, RPS25, PROCR, APPL2, FBP1,
ELF1, CITED2, RGS2, RPL27A, PSENEN, RPS29, ANGPT1, PABPC1, ANXA1, PBX1, CASP2, CLDN12, RPL35A, RPL41, FRMD4A, TMSB4X, SMIM14, RAB38, RPL9, RAP1B, FAM107B, IGFBP4, RPL23, TAF13, FXYD5,
SOX4, CD52, MAP3K5, RPL6, EEF1B2, GDPD3, VIM, EEIG2, ATP8B4, DPYSL2, RPS15, MYL12B, RPL23A, TMEM176B, TSPYL3, RPS26, CGGBP1, PTPRCAP, EPC2, PF4, CELF2, IER3, DUSP1, HADH, ADGRL4,
RPS28, GLUL, OAZ1, CTSS, RGS18, BEX1
